Organism: Homo sapiens
Source: Enrichr library L1000 Kinase and GPCR Perturbations
Set type: genes differentially expressed after knockdown, knockout, mutation or overexpression of the named gene
Resource: https://clue.io/

Up-regulated or higher (300):
PPP4R4, PCDH8, MAP2K5, TCF20, FZD8, ZBTB18, FAM193A, EVI2A, SERTAD3, EPS15L1, PAPOLB, XPO7, PTPN11, SDC1, LOC100131510, EPHB2, ADCYAP1R1, NPVF, ICE2, C8ORF60, DNM2, OR7C1, AQP4, DDX42, ZBTB40,
ACSM1, MEGF8, CHM, DRC9, RNF2, DUSP22, TNNI3K, MSH3, DCAKD, RASAL2, NOL10, NPHS1, MLL4, RECQL4, CHAT, PPARA, CDKAL1, CTAGE1, RABEP1, HES1, JHY, ELAC2, FOXJ1, STAM2, DCC,
LRFN3, TRIM15, SPTBN4, CD8B, CDC25A, FIP1L1, FTSJ3, PRDM10, LOC100127886, SLC7A4, RBM10, CWC25, ITGB1, ZNF280B, RIN3, NPR3, RBMS2, SLC7A2, OTUD7B, NOC3L, METTL16, TJP1, MYO15B, EFCAB6, RARS2,
STRN, IKZF5, FAM182B, TAF6L, TMEM131, DNPH1, SCNN1G, MUC13, BAIAP2L2, DCAF7, C1orf35, MRPS18B, MGAT5, UST, FN3K, HTR1E, RHBG, GCNT4, AVL9, ZNF614, ZP2, NR2C2, TUBAL3, TCF25, C3orf52,
ZMYM2, CCDC90B, YBX3, PLS1, GLA, LOC92249, LRRC37BP1, TEX41, LOC100507164, BOP1, ATF7, IL5, GART, DNTTIP2, DDX3X, GATA4, SLC38A12, CLDN11, ZNF214, GYPE, OSMR, GARNL3, TMEM156, EID1, OR7E87P,
SENP6, ASMT, IFT27, LAMA1, SDK2, PDE12, GPD1, PRR3, KIAA0319, CEP152, TLK1, COL19A1, TRIM66, MDM2, C2CD2L, KLHL18, MAGEA8, HLA-DRB4, PCDHA10, MMP12, ANKRD17, LOC100294145, CHRNA10, KLF5, NGRN,
DPY19L4, SFMBT1, TGIF2, OTULINL, XRCC1, OBSCN, HSF2BP, ZNF408, KDM4C, KCNA4, KCNK13, BTN2A2, ZCWPW1, GNA12, CTRL, RENBP, SEC14L5, CD209, GPATCH4, SUGP1, PSG11, PCID2, NOX3, SYNJ2BP, AP1G1,
KCNJ4, TMEM177, HIPK3, N4BP2L2-IT2, MUC7, ZNF639, GPR75, DAB2, POLL, ZFAND3, ORC2, H3-4, PAFAH1B1, DUS2, PWAR5, FKBP4, PDGFB, WWC1, RGS12, HNF1A, WDR45B, ZNF480, PRKCE, EDIL3, PLA2G6,
LINC00474, RABEPK, ZNF764, HSPG2, ZNF557, BTK, LOC100287483, ADAM20, RGS7, EPB41L4B, CRYBA1, YIPF1, DHX34, SCIN, AKAP13, QSER1, MSH2, DIAPH1, LYL1, EWSR1, PHAF1, QTMAN, DDX43, RRP8, PRRC1,
LOC100505960, KCNJ14, FAM13C, ZC3H14, KLC2, RGS3, PPP2R1A, FMO5, GLUD2, KATNA1, ZMAT5, ELOVL5, ING1, XPNPEP3, SLC12A1, BRD7P3, SLC22A6, GAD1, H2BC10, CHD4, ZNF79, ARHGAP22, PLSCR2, FAM76A, THAP9,
BORCS8, CEP164, SLC4A4, CNTNAP2, MVK, NRP2, AFDN, RNGTT, GNB5, PITX2, SORCS3, PTPN21, EFNB1, KRT12, MED17, BTC, GPR37, NEUROG3, SSTR3, MLH3, TBL1Y, PLAAT2, ZNF654, PNMA2, ERAP1,
URB1, AGPAT4, SLC35A3, GAGE1, COX6A2, TUT7, HTRA2, BLTP3B, TMEM62, CCNL2, SMG6, EPCAM, KLHL1, DDX49, ZNF696, CAB39L, CANT1, CCDC93, LSM2, FFAR2, C22orf46P, FAM224A, ZNF460, CPNE6, RGSL1

Down-regulated or lower (300):
A4GNT, ABCA4, ACR, ADAM29, ADH7, ADIPOR2, ADRA1D, AHDC1, AKR7A3, ALDH4A1, ALG8, AMMECR1, ANKRD49, ANP32A-IT1, AP5M1, APBB1, ARAP1, ARF5, ARMC8, ARPIN, ASAP3, ASPM, ATF6B, ATP2A2, ATP4B,
ATP5PD, B3GALT5, B4GALT7, BAAT, BCL9, BCORL1, C3orf36, C5orf22, C8A, CACNG4, CACNG5, CALD1, CATSPERZ, CCDC86, CCR5, CCT5, CD36, CD4, CEP135, CFAP70, CHD5, CHRNA2, CLDN14, CNOT1, CNTNAP1,
COL7A1, COQ3, CPN2, CSNK1A1, CYLC2, CYP2A7, CYTH1, DEPDC5, DGKA, DLGAP1, DNAJB6, DONSON, ECH1, EDRF1, EFCC1, ELF2, ELOVL4, EMILIN1, ESPL1, EVPL, EXD3, F2, FAAP100, FABP4, FAM3A,
FBP1, FBXO24, FCGRT, FGF16, FMO6P, FRAT1, FRS3, FURIN, FUT3, GABBR2, GCGR, GDF10, GIT2, GJB3, GMCL1, GNPAT, GPR31, GPR52, GPSM2, GRIK3, GSTO1, GTF2IRD1, GTF3C1, H1-10, H2BC13,
H3C11, HAX1, HDAC4, HFE, HGSNAT, HMGN2, HMOX2, IARS2, ID3, IFT140, IL1RAPL2, ING4, IRAK4, ITGB1BP2, ITSN2, JCHAIN, KCNK7, KDM4A, KDM4D, KIF5C, KIFAP3, KISS1, KNG1, KRT35, KRT37,
KRTAP5-9, KSR1, LARGE1, LDB3, LECT2, LIMS3, LOC100272228, LOC100507630, LOC399491, LPAR6, LRRC1, LTB4R, LYPLA2P1, MAIP1, MAP1A, MAS1, MBL1P, MFAP3, MKS1, MLH1, MMP24, MOSPD3, MPO, MRC2, MRPL35,
MTARC2, MTSS2, MYO9A, NAA80, NACA2, NAGPA, NBEA, NCSTN, NDE1, NDUFAB1, NDUFB6, NECAP2, NECTIN1, NHERF2, NIT1, NPC1L1, NPPA, NPY6RP, NRDE2, NT5C, NTHL1, NUBP2, NXPH4, OAZ1, OCM2,
ONECUT1, OR10H2, OR1A1, OR1D2, OR1E1, OR7E47P, OSBPL10, OSBPL2, OTUB1, PABPN1, PACS1, PAH, PATJ, PCYT1B, PHEX, PHF14, PHF20L1, PHF7, PIAS1, PIERCE1, PIGC, PIGQ, PIKFYVE, PIN4, PISD,
PLA2G3, PLA2G4A, PLEKHA5, PLEKHM1, PLEKHO1, PMM2, PMS1, POGK, POLR3E, PON1, PPDPF, PPIB, PRND, PROZ, PRPS1L1, PRSS8, PSMB1, PSMB2, PXDN, PXMP2, RABEP2, RABL3, RAN, RASAL1, RECQL,
RGCC, RHPN1-AS1, RIMS3, RIPPLY3, RND2, RNLS, RPS14, RPS15, RPS3A, RRM2, RTN2, RUFY2, SASH1, SDHC, SEC24B, SEMA4G, SERPINC1, SGCA, SINHCAF, SLC19A3, SLC35E2B, SLC38A7, SLC5A2, SLC5A5, SMPDL3B,
SNCG, SNTB2, SRD5A2, ST8SIA5, STAM, SUOX, SYCP2, SYNGR1, SYT1, TACR1, TAFAZZIN, TAOK2, TBCCD1, TERF2IP, TMEM121, TMEM254, TNFRSF25, TOP3A, TP53BP2, TRH, TRIM17, TSC2, TSKS, TTI2, TXNDC9,
TYROBP, UBE2B, UBE2D2, UBE2G1, UBQLN3, UCP3, UMPS, USP29, USP5, VAMP5, VDAC3, VPS9D1, WDR45, YBX2, YY1AP1, YY2, ZBTB1, ZKSCAN1, ZKSCAN3, ZMPSTE24, ZMYM6, ZNF384, ZNF507, ZPBP, ZSWIM8

Set: NR5A2 knockdown 96h A375
